Organism: Mus musculus (genes given as human orthologs)
Source: ChEA3 benchmark signatures
Content: genes that go up after a single transcription factor is knocked out, knocked down or overexpressed (GEO study)

Genes (265):
MIEN1, LGALS1, LGALS3, SCAND1, NEAT1, SLC2A1, ARPC2, AP1B1, TRAM1, MT-ATP6, COL18A1, P4HB, ENC1, GAL, FKBP1A, MIF, TNNI2, TM2D2, EIF1, CSDE1, RPS16, ATP2A1, WFDC2, MRPL24, IDH1,
TNNT3, SARAF, HSP90AB1, IGFBP5, ATP5F1D, LRRN1, SCIN, BLOC1S1, PFKL, MRPL36, H2AC15, EDF1, IFITM2, S100A6, MEST, AKIRIN1, EGR1, ADAMTS4, ODC1, RGS4, FTH1, MB, RPS26, PRKG2, ALDOA,
CLEC2D, PSENEN, EEF1G, C12orf57, SRPX2, PGM2, RGS5, SRP14, ETS2, H2BC11, MRPL23, LAPTM5, LDHA, NDUFA6, TMEM147, UBE2E2, CALM3, UQCC2, FBXO6, GPC1, PPP1R14B, UBA52, TPM2, RPL18, CHRNB1,
TIMP1, MYOD1, SEM1, SURF4, LBH, TRIM54, PFN1, DEGS1, ASB2, CCND1, IVNS1ABP, PRKAR1A, RPL12, TALDO1, BOK, RPL3, H3-3B, PARM1, IFITM3, ATP5PD, PNPLA2, CDC42EP3, CD81, RPS3, OAT,
BGN, SERPINF1, PACS2, DES, DAG1, RPL39, HINT1, EGLN3, SYTL2, EEF1B2, COPS9, ANGPTL4, CETN3, TBCEL, TMED10, SLC35B1, ENO1, CASQ2, YWHAZ, TSPO, H2BC15, S100A10, ATP1A1, HES6, CAVIN4,
PGK1, AIF1L, ANAPC13, RPS14, MT1A, PLEKHA2, ADSS1, LGMN, RPL28, SPTSSA, ACOT1, SEPTIN2, RHOB, COX14, RPL34, COA3, TUBA1A, USE1, SLC35B2, MYL4, SEC61G, RPL36A, EMP3, RPL24, H2AC12,
NREP, GAMT, TAGLN2, TUBB6, MAGED2, ARL1, CD82, IGFBP3, RPL7A, MAGED1, ATF4, TCAP, TRIM8, TPI1, HSPB1, TMEM256, SMARCD3, PGAM2, YWHAG, COX7A2L, MT-CO2, HSD17B10, GRHPR, TXNIP, PFN2,
CORO1C, CENPB, SPP1, GSTM2, GAPDH, ADPRH, EIF3I, PPIB, ZCRB1, GSTM5, GUK1, CLIC1, CD63, ECH1, RASSF3, H2BC4, FAM162A, ANKRD1, CERS2, MRPS6, ATP5MC2, PCBP4, PRR13, GCH1, ANTKMT,
CRLF1, XBP1, SDC2, NDFIP1, TCEAL5, CHRNA1, AAMP, RPL32, MT-CYB, PABPC1, PFDN5, PYGO2, H2AC20, VDAC1, UBL3, INPPL1, IFITM1, RPL26, AQP5, NDUFA13, HIGD2A, RPS21, SOD2, VCP, PIGQ,
PHPT1, MYH8, KLHL21, EIF3F, VIM, EIF4EBP1, POLR2G, RPL27A, H2AC13, FMO1, LRP10, NOP10, HSD17B4, NDUFV3, ACTB, SCT, H19, CKB, YWHAQ, UGCG, S100A4, ACTC1, CHRNG, PDPN, MRPL52,
PLPP3, TMEM176B, RPS10, HACD3, VCL, VPS28, RPL22, SOX9, ZWINT, TNNI1, CD164, MTCH1, H2AC7, ANXA2, RPL18A

Experiment: GATA4 OE MOUSE GSE66016 CREEDSID GENE 2651 UP
